Organism: Mus musculus
Source: Enrichr library RNA-Seq Disease Gene and Drug Signatures from GEO
Set type: genes differentially expressed between conditions of a GEO RNA-seq study
Resource: http://www.ncbi.nlm.nih.gov/geo/

Up-regulated or higher (495):
Abcc5, Abl1, Acsl3, Acsl4, Actg1, Actn1, Actr3, Adam10, Add1, Add3, Adgra2, Afdn, Agrn, Akap12, Akr1a1, Aldh3a2, Alpl, Amfr, Amot, Amotl2, Anxa5, Anxa6, Ap3b2, Aplp2, Apoe,
App, Appbp2, Arf3, Arf4, Arfgef1, Arglu1, Arl6ip1, Armcx2, Armcx3, Arpc2, Asah1, Asns, Atf5, Atp11a, Atp1a1, Atp2a2, Atp2b1, Atp6ap2, Atp6v0d1, Atp6v1b2, Atxn10, AU015836, B4galt6, Bach1, Basp1,
Bend4, Bex2, Bex3, Bex4, Cald1, Calm1, Calm2, Calr, Calu, Canx, Cap1, Capns1, Carhsp1, Cbfb, Ccdc50, Ccnd2, Ccng1, Ccni, Cd151, Cd164, Cd24a, Cd2ap, Cd63, Cd9, Cdh2,
Cdv3, Cgnl1, Cited2, Ckap4, Clgn, Clic1, Clic4, Clstn1, Cltc, Cmip, Cnn3, Cnot7, Col18a1, Col4a1, Col4a2, Colgalt1, Copa, Copb2, Cotl1, Crabp2, Csnk1a1, Csnk1d, Csnk1e, Cst3, Ctdsp2,
Ctnna1, Ctnnb1, Ctnnd1, Ctsb, Ctsd, Ctsl, Cttn, Cyp26a1, Dab2, Dag1, Dbn1, Dcaf12l1, Ddb1, Ddx17, Ddx5, Ddx6, Dlg1, Dnajc10, Dnajc3, Dpysl3, Dsp, Dusp9, Dync1h1, Dync1i2, Dynll2,
Eef1a1, Efnb1, Eif3a, Eif4a2, Eif4g2, Elf3, Emb, Epb41l2, Epha2, Epha4, Eprs1, Erlin2, Ero1a, Etl4, Ezr, F11r, F2r, Fads1, Farp1, Fbln1, Fgfr1, Flna, Flnb, Flrt3, Fn1,
Fnbp1l, Folr1, Foxo4, Foxp4, Foxq1, Fscn1, Fstl1, Ftl1, Tbrg1, Fzd7, Gaa, Gabarap, Ganab, Gata4, Gata6, Gga2, Ggta1, Ghitm, Gja1, Gjb3, Glg1, Glipr2, Glud1, Glul, Gm17131,
GM20388, Gm20716, Gm21092, Gm42927, Gm5641, Gnai2, Gnas, Gnb1, Gns, Golga4, Golm1, Gpc3, Gpr50, Gprasp1, Greb1l, Grn, Gtf2i, H3f3a, H3f3b, Hbp1, Hdlbp, Hexa, Hmga2, Hmgb3, Hnrnpa2b1,
Hnrnpa3, Hnrnpdl, Hnrnph1, Hnrnpk, Hs6st1, Hsp90b1, Hspa5, Hspg2, Hyou1, Iars1, Idh2, Igf2, Igf2bp3, Igf2r, Igfbp2, Il17rd, Ilk, Impact, Inppl1, Ireb2, Islr2, Itga3, Itga5, Itgb1, Itm2b,
Ivns1abp, Kctd10, Kdelr1, Kif1b, Klf6, Klhdc2, Krt8, Ktn1, Lama1, Lamb1, Lamc1, Lamp1, Lamp2, Laptm4a, Lars2, Lefty1, Lefty2, Lgmn, Lifr, Lpgat1, Lrp1, Lrp2, Lrpap1, Lrrc58, Luc7l3,
Macroh2a1, Macroh2a2, Mafg, Maged1, Maged2, Magt1, Manf, Map1lc3b, Map4, Mapk6, Mapre2, Marcks, Marcksl1, Matr3, Mbnl2, Mbtps1, Mdk, Meis2, Mest, Mex3a, Mex3c, Mfge8, Mfsd1, Mki67, Mlec,
Mme, Mmp15, Morf4l2, Msn, mt-Atp6, mt-Co2, mt-Co3, mt-Cytb, mt-Nd2, mt-Nd4, mt-Nd5, Mtch1, Mtpn, Myadm, Myh10, Myh9, Myl12a, Mzt1, N4bp2, Nckap1, Nedd4, Neo1, Nfe2l1, Nid1, Nid2,
Nisch, Nktr, Noct, Nono, Npc2, Npr1, Nrip1, Nsd2, Nucb1, Nudt4, Nxn, Nynrin, Obsl1, Ogt, Otud4, P2rx3, P4ha1, P4hb, Pafah1b1, Paip1, Pbx1, Pcm1, Pdcd6ip, Pdia3, Pdia4,
Pdia6, Peg10, Peg3, Pgd, Pgrmc1, Phc2, Phldb2, Pik3r1, Plagl1, Plat, Plod2, Pmp22, Podxl, Ppib, Prdx4, Prdx6, Prkar1a, Pros1, Prrc2b, Prtg, Psap, Ptbp3, Ptgfrn, Ptms, Ptp4a1,
Ptp4a2, Ptpn13, Ptprf, Ptprs, Purb, Pxdn, Qki, Rab1a, Rab6a, Rac1, Rai14, Rars1, Rbbp7, Rbm39, Rbms1, Rcn1, Rcn2, Rcn3, Rdx, Reep5, Rhoa, Rhou, Rlim, Rnf128, Rpn1,
Rpn2, Rps6ka3, Rrbp1, Rsrp1, Rtn3, Rtn4, Scd2, Scpep1, Sec23a, Sec31a, Sec62, Sec63, Serinc1, Serinc3, Serpinh1, Sfpq, Sfrp5, Sgpl1, Sh3pxd2b, Ski, Slc16a2, Slc1a5, Slc25a4, Slc2a3, Slc38a1,
Slc38a2, Slc38a6, Slc7a6, Slmap, Smc4, Snx2, Soat1, Son, Sox4, Sox7, Sparc, Spats2, Spc25, Spp1, Sptan1, Sqstm1, Srgn, Srsf5, Ssbp3, Ssr1, Ssr3, St13, Stmn1, Stox2, Stt3a,
Surf4, Tagln2, Tardbp, Tbc1d1, Tbl1x, Tbx3, Tceal8, Tceal9, Tcf12, Tead1, Tead2, Tjp1, Tle3, Tln1, Tm9sf2, Tm9sf3, Tmbim6, Tmed10, Tmed2, Tmeff1, Tmem59, Tmsb10, Tmsb4x, Tnks, Tnks2,
Tnpo1, Tnrc18, Top2b, Tor1aip2, Tpm1, Tpm4, Tpt1, Tpt1-ps3, Tram1, Trim35, Trpm7, Tsc22d1, Tspan3, Ttc3, Tuba1a, Tubb5, Tubb6, Txndc5, Txnrd1, Ubc, Ube2h, Ubqln2, Ugcg, Uhrf2, Unc5b,
Upp1, Usp22, Usp9x, Vat1, Vcl, Vcp, Vegfa, Vezf1, Vim, Vps26a, Vps35, Wdr26, Wls, Wsb1, Xbp1, Yap1, Zfp36l1, Zmiz1, Zswim8, Zwint

Down-regulated or lower (498):
Aars1, Abce1, Abcf1, Abcf2, Actb, Actn4, Adam23, Adarb2, Adk, ADSS, Ahsa1, Akr1b1, Aldoa, Alg13, Alyref, Anp32b, Apex1, Ass1, Atic, Atp5f1a, Atp5f1b, Atp5mc1, Atp5mc3, Banf1, Bax,
Bcat1, Bcat2, Bmp4, Bop1, Brix1, Btf3, C1qbp, Cacybp, Cad, Cbx7, Ccnd1, Ccnd3, Ccne1, Cct2, Cct3, Cct5, Cct7, Cct8, Cd59b, Cdc20, Cdc34, Cdca7, Cdk2ap1, Cfl1, Chchd10,
Cherp, Chtf18, Ckb, Clns1a, Cmah, Cnbp, Cops7a, Cox7c, Cripto, Ctbp2, Cth, Cyc1, Dctpp1, Ddx18, Ddx21, Ddx39a, Ddx56, Dis3, Dmtn, Dnaja2, Dnajb6, Dnajc21, Dnmt1, Dnmt3l, Dppa5a,
Dr1, Dstn, Dut, Epop, E2f4, Ebna1bp2, Eef1b2, Eef1d, Eef1g, Eef2, Eftud2, Eif2s1, Eif2s3x, Eif3b, Eif3d, Eif3g, Eif3l, Eif4a-ps4, Eif4a1, Eif4ebp1, Eif4g1, Eif5a, Emc8, Emg1, Enah,
Eno1, Eno1b, Enox1, Esrrb, Etf1, Etv4, Etv5, Exoc3l, Fam169a, Farsa, Farsb, Fasn, Tbrg4, Fat1, Fau, Fbl, Fbxo22, Fdps, Fermt2, Fgf4, Fkbp4, Fth1, Ftsj3, G3bp1, G3bp2,
Gapdh, Gart, Get3, Gldc, Rpl15-ps6, Gm10076, Kpna2rt, Gm10275, Gm10709, Atp6-ps, Uba52rt, Gm12918, GM13225, Gm13237, Zfp980, Gm15427, Gm15459, Rpl35rt, GM20390, Gm29216, Ahcyl, Gm7336, Gm7536, Gm8355, Gm8730,
Gm9625, Gm9843, Gnl3, Got1, Gpd2, Gps1, Grk6, Gtse1, H2ax, H2az1, Hcfc1, Hdgf, Heatr1, Hells, Hirip3, Hltf, Hmces, Hmga1, Hmga1b, Hmgb2, Hmgcs1, Hnrnpa1, Hnrnpab, Hnrnpc, Hnrnpl,
Hprt1, Hsp90aa1, Hsp90ab1, Hspa4, Hspa8, Hspd1, Hspe1, Id1, Idi1, Ier2, Impdh2, Ina, Ino80e, Itpk1, Jarid2, Kars1, Kat2a, Klf2, Kpnb1, L1td1, L3mbtl2, Larp1, Lars1, Ldha, Lin28a,
Lyar, Mars1, Mcm2, Mcm3, Mcm5, Mcm7, Mdn1, Mif, Mkrn1, Mov10, Mrpl12, Msh6, mt-Nd1, Mt1, Mt2, Mthfd1, Mthfd1l, Mybbp1a, Mybl2, Myc, Mylpf, Myrf, Naca, Nacc1, Nanog,
Nap1l1, Nars1, Nasp, Ncoa3, Nectin1, Nefl, Ngfr, Nhp2, Nifk, Nip7, Nme2, Nol6, Nol9, Nolc1, Nop2, Nop56, Nop58, Npm1, Nr0b1, Nr4a1, Nr5a1, Nr5a2, Nsun2, Ntn1, Nucleolin,
Nudc, Nup93, Nutf2-ps1, Oaz1, Odc1, Pa2g4, Pabpc1, Pabpc4, Parp1, Pcbp2, Pck2, Pcna, Pcna-ps2, Pcyt1b, Pdap1, Pdhb, Pdk1, Pdzd4, Pes1, Pfkp, Pfn1, Pgam1, Pgk1, Phb1, Phb2,
Phc1, Pim2, Pkm, Plec, Pml, Pmm1, Pnp, Pold1, Polr2a, Polr2e, Pou4f2, Pou5f1, Ppan, Ppia, Ppid, Ppm1g, Pprc1, Prdx1, Prmt1, Prmt5, Prpf31, Prpf8, Prps1, Psat1, Psmb3,
Psmb4, Psmb7, Psmc4, Psmd12, Pten, Ptges3, Ptma, Pum3, Rack1, Ran, Ranbp1, Rangap1, Rapgef1, Rarg, Raver1, Rbm3, Rbpj, Rbpms2, Rcc2, Rest, Rex2, Rfc5, Rif1, Rnps1, Rpl10-ps3,
Rpl10a, Rpl11, Rpl13, Rpl13a, Rpl14, Rpl15, Rpl18, Rpl18a, Rpl19, Rpl21, Rpl23a, Rpl24, Rpl27, Rpl27-ps3, Rpl27a, Rpl28, Rpl3, Rpl3-ps1, Rpl32, Rpl36, Rpl36a, Rpl37, Rpl37a, Rpl37rt, Rpl4,
Rpl41, Rpl6, Rpl7, Rpl7a, Rpl7l1, Rpl8, Rplp0, Rplp1, Rplp2, Rps10, Rps11, Rps12, Rps12-ps3, Rps13, Rps13-ps1, Rps14, Rps15, Rps16, Rps17, Rps18, Rps2, Rps2-ps10, Rps20, Rps21, Rps23-ps1,
Rps24, Rps25, Rps26, Rps27a, Rps27l, Rps29, Rps3, Rps4x, Rps4l, Rps5, Rps6, Rps6-ps4, Rps9, Rpsa, Rpsa-ps10, Rrm2, Rrn3, Rrp12, Rrp1b, Rrp9, Rsl1d1, Rsl24d1, Ruvbl1, Ruvbl2, Samm50,
Sars1, Senp3, Serbp1, Set, Setx, Sf1, Sf3a1, Sf3a2, Sf3b3, Sf3b4, Shmt1, Shmt2, Sinhcaf, Skp1, Slc16a3, Slc20a1, Slc25a3, Slc25a5, Slc2a1, Slc39a14, Slc7a3, Slc7a5, Slc7a7, Sms, Sned1,
Snrpb, Snrpd2, Snrpn, Snu13, Sod1, Sox2, Spry2, Spry4, Sqle, Srm, Srrt, Srsf6, Ssr2, Stip1, Sub1, Sumo1, Sumo2, Supt16, Suz12, Tbl3, Tcea3, Tcof1, Tdh, Tet1, Tfdp1,
Tfrc, Thop1, Timm23, Tle4, Tmem131, Tomm20, Tomm40, Tomm70a, Trp53, Tpi1, Tpm3, Trh, Trim28, Tsr1, Tuba1b, Tubb4b, Tufm, U2af2, Uba1, Uba2, Uba52, Ubap2, Ube2s, Ubqln4, Ubr5,
Ubtf, Ucp2, Uhrf1, Usp10, Utf1, Utp20, Utp4, Vars1, Wdr18, Wdr43, Wdr46, Wdr5, Wdr77, Wiz, Ybx1, Ybx3, Zfp42, Zfp532, Zfp57, Zic3, Zfp106, Zfp740, Zscan10

Set: All-trans retinoic acid Embryonal carcinoma cell line 48 hrs GSE56893
Study: GSE56893
